Set: BRD-A83326220_-666_MCF7_6.0_h_10.0_um
Species: Homo sapiens
Database: Harmonizome dataset LINCS L1000 CMAP Signatures of Differentially Expressed Genes for Small Molecules
Set type: small molecule perturbation
Association: gene-small molecule associations by differential expression of gene following small molecule perturbation
Measurement: gene expression by L1000 assay

Increased expression (11):
SLC7A7, MAT2A, ALDH1A1, 1060P11.3, SLC38A1, SLC2A3, FTH1, CBS, TPD52, MMP3, MAP7

Decreased expression (14):
ABCA1, ARHGDIB, BCHE, DDX3Y, HOPX, HP, IFI44L, LGALS3BP, MMP9, NREP, PCP4, SPARC, TACSTD2, TNFSF10
